# ZNF501

Organism: Homo sapiens
Source: CM4AI KOLF21J CRISPRi Gene Perturbation Atlas, Harmonizome

Up-regulated genes (245):
AADACL3 ABCA6 ACACB ACP4 ADGRG3 ALAS2 ALX1 ANKRD30B ANO2 AP3S2 APLNR ARID3C ARMH2 ASB12 ATP1A4 ATP6V0D2 ATXN1 AVPR1B AZGP1 BLNK C1QL2 C2orf92 C6orf58 C9 CA5A
CABP4 CALML5 CAPN14 CARD9 CASQ1 CD274 CD6 CD8A CEMP1 CEP170B CFAP126 CFAP157 CHRD CIMAP1D CLCNKB CLNK CMC2 CNGB3 COL6A6 COPZ2 CORO6 CRX CRYBA1 CYP2A6 CYREN
DCSTAMP DERL3 DLK2 DLL4 DMRT1 DPPA5 DUSP29 DUSP9 EFCAB12 EI24 EIF3CL EMX1 FAM161B FAM168A FAM221B FAM240C FAM53B FBXL14 FCAR FITM1 FNDC7 FOXP2 FRMD7 GABRA4 GALC
GALP GATA1 GCHFR GGN GHITM GJB4 GNG13 GOLGA6D GOLGA6L2 GOLGA8T GPAT2 GRAP2 GRIN2C GRIN3B GSTA2 H1-7 H2BW2 H3C13 HAS1 HBA2 HCRTR2 HIGD1C HOMER1 HORMAD1 HRH1
HSD17B2 HUS1B ICAM1 ICAM4 IDI2 IHO1 IL15 IL18 IL5 IRF7 ITGA6 ITGA8 ITGB2 ITGB7 ITPKA KCNK1 KCNK3 KCNK4 KIAA1755 KIF4B KIFBP KLHDC8B KLHL1 KLHL31 KLHL34
KLK11 KLK7 KRI1 LBHD1 LCT LOC122526780 LOC124906892 LPAR5 LRRC3 LRRCC1 LSP1 LYNX1 LYSMD4 MBIP MED15 METTL24 MROH6 MS4A4A MSANTD1 MT1M MTMR4 MXRA7 MYCT1 MYO1A MYPN
NCAN NCR3 NLRP14 NMBR NOTCH2NLB NPIPB15 NUTM2A NXPE4 OAS1 OLFM4 OR2I1 OR4D9 OR51I2 OR52H1 OR5B12 OR8J1 OXGR1 PABPC1L2A PAPOLB PCDH9 PCDHB1 PCDHB5 PDE4B PEF1 PERM1
PIK3C2G PIK3R6 PITPNA PLAAT4 PLXNB1 PNPLA1 POLH POLR3F POU2AF2 PPP1R12B PRDM6 PRG4 PROB1 PROX1 PRR4 PSD4 PTCRA PTGDR RAB7B RAMP3 RBM24 RGS22 RNF17 RORC RSPH10B2
RSPH6A RSPH9 RUNX3 SALL3 SDSL SFTPC SIGLEC11 SIX6 SLC28A3 SLC30A4 SLK SOX8 SPAAR SPMIP1 SPON1 SPOP STARD6 STRC SVOP TAFA3 TAS2R3 TGM4 THSD8 TLE6 TLR5
TMEFF1 TMEM114 TMEM235 TNFRSF9 TNS3 TP53AIP1 TPPP TRIM15 TSPAN19 TTLL13 TTR UCN UGT8 VPREB3 VWA7 ZC2HC1B ZNF534 ZNF536 ZNF550 ZSCAN5B
